CPC018 A549 6H-niclosamide-10.0
Homo sapiens, Enrichr library LINCS L1000 Chem Pert

Set type: genes differentially expressed after treatment with a drug or compound
Resource: https://clue.io/

Up-regulated or higher (127):
KLK13, TM4SF1, GPR22, CAPN10, IRF5, PRAMEF11, ATP13A1, C5, PHKB, HEMK1, NR0B1, NEU2, CAT, ARL8B, DYRK2, ADCY2, ADH5, COPZ2, AFF1, CHML, UTP14A, KIF2C, IL6ST, BCKDK, DDX52,
TRIM13, MKNK1, WASHC3, ALDH7A1, CCL25, ATP1A1, ATXN10, IGHM, BTF3P11, ALPK1, CCND2, ANP32A, ZC3H7B, PRCP, BAX, LAP3, AQP1, ARMC1, CDK10, BCLAF1, NPY, ACOX3, APOOL, KIRREL1, CCP110,
KRT5, HNF4G, CR2, TBC1D1, CCKAR, ABCA4, HACD3, IKBKE, EGFR, FERMT2, L1CAM, HIGD1B, CCDC59, CEP85, JPT2, CHD8, MNAT1, NBR1, CHRNA9, CYRIA, ANXA11, CD44, ARMH3, APOBEC3A, MAP2K2,
H4C4, EMC7, ARID5B, ATP2B1, BCL10, ADRA2B, CEP72, CLN8, DCHS2, BCL6, ARRB2, ATP5F1D, TAF1A, HTR5A, ASRGL1, HES1, B4GALT3, ADRA2A, PPIL2, CENPS, C11orf71, CYP1A2, ATP2C1, CCNC, SIRT3,
FOXRED2, DDB1, ECEL1, GOLGA1, HIGD2A, CERS4, SLC5A6, EI24, CCR9, CST8, EIF1AX, ADAM11, NCR3, CRBN, ASPH, APOBEC3B, CACNA1I, FBXL12, UBQLN2, CARMIL1, AMDHD2, NOS3, NPHP4, NOTCH1, ATXN2L,
GLP2R, MTMR7

Down-regulated or lower (53):
ACTL7A ADCK2 ADCY2 ANK1 ARHGAP15 ATP2A3 ATP8B2 BCAT2 BLOC1S1 BNC2 CUL9 DCAF8 ECPAS EED EGFL6 EGFR FAM53B FN1 FXR1 GGCX GPR107 HESX1 HLA-DRA HTR3A ID3
ID4 IDH1 IFT122 IFT74 IMPG1 ITPK1 ITSN1 JPT2 KATNA1 KRT31 LAX1 MELK MLNR NR4A2 NRG1 OGT PHGDH PPIA SKP1 ZNF783 ZNF79 ZNHIT2 ZNHIT3 ZNHIT6 ZSCAN12
ZSCAN16 ZYX ZZEF1
